Organism: Mus musculus
Source: Enrichr library RNA-Seq Disease Gene and Drug Signatures from GEO
Set type: genes differentially expressed between conditions of a GEO RNA-seq study
Resource: http://www.ncbi.nlm.nih.gov/geo/

Up-regulated or higher (497):
Aamp, Abca2, Abcf1, Abcg1, Acat2, Aco2, Acsl5, Actb, Actg1, Actr2, Actr3, Ahcy, Ahsa1, Akr1a1, Akt1, Aldh2, Aldh9a1, Aldoa, Alox5ap, Alyref, Anapc5, Anp32b, Anp32e, Ap2m1, Aprt,
Arf1, Arhgdia, Arhgdib, Arpc1b, Arpc2, Arpc4, Atp5f1a, Atp5f1b, Atp5f1c, Atp5if1, Atp5mc1, Atp5mc3, Atp5mf, Atp5mg, Atp5pb, Atp5pf, Atp5po, Atp6v0b, Atp6v1f, B2m, Banf1, Bax, BC005537, Brd3, C1qbp,
Cad, Calm1, Calm3, Calr, Canx, Capg, Caprin1, Capza2, Capzb, Cbx3, Ccl3, Ccnd2, Ccr2, Cct5, Cct7, Cd34, Cdc123, Cdc42, Cdca7, Cdk2ap1, Cdk4, Cep85, Cfl1, Ciao2a, Clec7a,
Clic1, Cnnm4, Coa3, Comt, Cope, Cops6, Coro1a, Coro1b, Coro2a, Cox6b1, Cox7b, Cox7c, Coxfa4, Cpsf1, Cs, Csde1, Csf1r, Csf2rb, Csk, Cst3, Ctsa, Ctsc, Ctss, Ctsz, Cyba,
Cybb, Cyth4, Nopchap1, Dcun1d5, Ddb1, Ddost, Ddx39a, Ddx39b, Dek, Dhrs3, Dnmt1, Dnmt3a, Dock10, Dpf2, Dpysl2, Dusp1, Eef1d, Eef1g, Eef2, Efhd2, Eftud2, Eif3a, Eif3c, Eif3k, Eif4b,
Eif4h, Eif5a, Emb, Emp3, Eno1, Eprs1, Erh, Erp29, Etfa, Etfb, Exosc2, Exosc7, Exosc8, Fam111a, Fau, Fbl, Fcer1g, Fen1, Fermt3, Fes, Fgd2, Fkbp3, Fkbp4, Flna, Fmnl1,
Fos, Fosb, Ftl1, Gapdh, Gart, Glipr1, Gm10053, Atp6-ps, Gm12918, Gm15427, Naa12, Rpl35rt, GM20390, Gm21596, Gm29216, Gm8203, Gnai2, Gnb1, Got2, Gusb, H2az1, Hcls1, Hdgf, Hdlbp, Hexa,
Hint1, Hmga1, Hmgb1, Hmgn2, Hnrnpa1, Hnrnpa2b1, Hnrnpa3, Hnrnpab, Hnrnpc, Hnrnpf, Hnrnpu, Hsp90aa1, Hsp90ab1, Hsp90b1, Hspa14, Hspa1a, Hspa1b, Hspa5, Hspa8, Hspd1, Hspe1, Hsph1, Id2, Id3, Ifi203,
Ifitm1, Ifitm2, Ifitm3, Igfbp4, Ilf3, Immt, Impdh2, Iqgap1, Irf5, Irf8, Itgal, Itgb2, Itpripl1, Jun, Kars1, Klf6, Kpnb1, Lamp1, Lamtor2, Laptm5, Lcp1, Ldha, Lgals1, Lig1, Limd2,
Lrp1, Lrrc59, Lsm7, Lsp1, Ly6e, Ly86, Lyz2, M6pr, Magt1, Man2b1, Mcm3, Mcm5, Mcm7, Mdh1, Mdh2, Med1, Mif, Mlec, Mn1, Mndal, Mogs, Mpeg1, Mpo, Mrpl18, Mrpl33,
Mrpl42, Mrps14, Ms4a6c, mt-Cytb, mt-Nd1, Mthfd1, Mybbp1a, Myc, Myh9, Myl12a, Myl12b, Myo1f, Myo1g, Nap1l1, Nap1l4, Napsa, Nars1, Ncapd2, Ncf1, Ncf2, Ncf4, Nckap1l, Ndufa12, Ndufa13, Ndufa7,
Ndufa9, Ndufb7, Ndufc1, Ndufs2, Nhp2, Nme1, Nme2, Nolc1, Nono, Nop10, Nop16, Nop2, Npc2, Npm1, Nrros, Nucleolin, Nudc, Nup210, Nup62, Nup98, Oaz1, Ogdh, Otub1, P4hb, Pabpc1,
Pak1, Park7, Parvg, Pcbp1, Pdia6, Pdrg1, Pes1, Pfas, Pfkl, Pfn1, Pgam1, Pgd, Pgk1, Phb1, Phb2, Phgdh, Gpi1, Pim1, Pkm, Plac8, Plcg2, Pld4, Plek, Pola2, Poldip3,
Pomp, Ppia, Ppie, Prdx1, Prpf31, Prr13, Prtn3, Psap, Psma1, Psma3, Psma4, Psma5, Psma7, Psmb1, Psmb10, Psmb3, Psmb6, Psmc1, Psmc3, Psmc4, Psmc5, Psmd13, Psmd2, Psmd4, Psme1,
Psme2, Ptbp1, Ptges3, Ptma, Ptpa, Ptpn6, Pycard, Qars1, Rab8a, Rac1, Rac2, Ran, Ranbp1, Rbm3, Rbm8a, Rbmxl1, Rbx1, Rcc2, Rfc2, Rhoa, Rnf213, Rnh1, Rnpep, Rogdi, Romo1,
Rpa1, Rpl10, Rpl13a, Rpl19, Rpl22l1, Rpl23, Rpl23a, Rpl3, Rpl34, Rpl35, Rpl36al, Rpl4, Rpl41, Rpl6, Rpl7a, Rpl7l1, Rpl8, Rplp0, Rplp1, Rpn1, Rpn2, Rps14, Rps16, Rps16-ps2, Rps2,
Rps23-ps1, Rps26, Rps29, Rps3, Rps6ka1, Rps9, Rpsa, Rtcb, Ruvbl2, Samhd1, Sarnp, Sat1, Sdha, Sdhb, Sec61a1, Selenok, Serbp1, Serf2, Set, Sf3b2, Sh3bgrl3, Shisa5, Shmt2, Sirpa, Skic8,
Slc25a12, Slc25a4, Slc25a5, Slc35a4, Smg7, Snrpd2, Sorl1, Spcs2, Spcs3, Sptbn1, Srsf2, Ssbp1, Ssr1, Ssrp1, St13, Stip1, Stxbp2, Sub1, Sumo3, Swi5, Tagln2, Taldo1, Tecr, Tifab, Timm13,
Tk1, Tkt, Tln1, Tm6sf1, Tma7, Tmbim6, Tmem176b, Tmem229b, Tmsb10, Tmsb4x, Tpi1, Tpm3, Trim28, Tspo, Tuba1b, Tubb5, Tubb4b, Twf2, Txn2, Tyrobp, Uba1, Ubc, Ube2v1, Ubtf, Uchl5,
Uhrf1, Unc93b1, Uqcc2, Uqcr11, Uqcrb, Uqcrc1, Uqcrq, Usp5, Vamp8, Vav1, Vcp, Vim, Wdr1, Ybx1, Ybx3, Ykt6, Ywhab, Ywhae, Ywhah, Ywhaz, Zfp36, Zfp512b

Down-regulated or lower (497):
Angpt1, Lta4h, Usp22, Trp53inp1, Anks1, Alb, Rps10, Akap12, Kat6a, Rpl37, Map4k2, B3gnt2, Ankrd28, Tra2a, Rasgrp2, Srrm2, Adgrl4, Ca2, Rps17, Rpl36a-ps2, Ddx10, Pld3, Ddx17, Gm10123, Bahcc1,
Eif4ebp2, Fstl1, Gm15387, Man1a, Rbp4, Igf2bp2, Ikzf1, Tpr, Dstn, Adgrg3, Serpina6, Ubb-ps, Rps24, Ahsg, Rnf220, Gimap6, Hlf, Ubxn7, Bsg, Mtss1, Rps12-ps3, mt-Co1, Pde4b, Dmtf1, Stk17b,
Kmt2e, F2r, Hmbs, Calm2, Fga, Erbin, Ube2h, Fcho1, E2f2, Apoh, Samsn1, Rpl13, Ncoa4, Itih3, Rpl37a, Zfand5, Arhgap32, Retreg1, Nusap1, Irag2, Utrn, Mapk1, Mef2c, Ogt, Tspan13,
Isca1, GM15662, Smim1, Ddx6, Rnf2, Ube2c, Meis1, Nfat5, Chd2, Hoxa9, Ddx3x, Smc1a, Adgrg1, Kmt2c, Gimap8, Egr1, Zfp36l2, Eef1a1, Yod1, Bfsp2, Notch1, Lmnb1, Arglu1, Rnf38, Blvrb,
Cpox, Cat, Cd47, Flt3, Epb42, Dusp2, Aldob, Fscn1, Dck, Mpp1, Mpl, Tbc1d10c, Slc38a2, Top2a, Cdv3, Btk, Phf14, Pan3, Mllt3, Impdh1, Gypa, Map1lc3b, Map4k4, Fbxo5, Pde3b,
Atp2b4, Git2, Atrx, Crlf3, Ywhaq, Med13, Ddx5, Esam, Rps27a, Tpt1, Pzp2, HIST1H2AP, Prdx2, Chchd2, mt-Nd5, Pax5, Pik3r1, Kel, Eif4e, Raly, Hp1bp3, Srsf5, Apoa1, Bcl11a, Serpinc1,
Mid1, Ivns1abp, Cd79a, Rpl15, Gnas, Marcksl1, Selenop, Cyfip2, Sumo2, Tspan6, Rrm2, Itm2a, Bex3, Hba-a2, Prc1, Rps4x, Mier3, Pum1, Rpl7, Jak3, Wnk1, Ttr, Calcrl, Tsg101, Ptbp3,
Asns, Rbbp4, Mycn, Zfp608, H3f3a, Prkd2, Hectd4, Srebf2, Rag2, Slc25a37, Mtf2, Uaca, Rps7, Mmrn1, Rgl1, Rab38, Hmga2, Serpina1e, Rere, Snca, Ccr9, Trp53i11, Pou2af1, Wasf2, mt-Nd4,
Plcg1, Mkln1, Sesn1, Nr4a1, Trak2, Igll1, Lgmn, Lgals9, Hemgn, Midn, Urod, Ermap, Ikzf2, Gm4149, Fth1, Hba-a1, Myb, Egfl7, Atad1, Nbeal2, Ezr, Spta1, Ccnb1, Snx2, H3f3b,
Smarcc1, Max, Smg1, Pten, Cds2, Dnaja2, Kmt2a, Gfra1, Slc40a1, Tab2, Mgst3, Apoa2, Serinc3, Gdi2, Alas2, Zmym2, Kif23, Etnk1, Pde2a, Msi2, Prrc2b, Tcf3, mt-Nd6, Slc38a6, Ptprs,
Vpreb1a, Sptssa, Kdm3a, Gpcpd1, Azin1, Vtn, Eif4g2, Noct, Fgg, Cdk17, Plekha2, Gcnt2, Cnn3, Vpreb3, Stk26, Prrc2c, Eaf1, C3, Pole, Cd93, Itga4, mt-Co2, Ttc3, Apoc2, Srgn,
Chd4, Ccnd3, Kpna2, Tapt1, Lbr, Sik1, Arhgef1, Mga, Mki67, Huwe1, Usp24, Il12a, Ptp4a3, Mzt1, Rps3a1, Apob, Tmem98, H1f0, Son, Gmfg, Foxo3, Uba52, Stmn1, Aff1, Dusp5,
Fus, Ktn1, Ift140, Chd6, Ccar1, Xpo7, Clk1, Zfr, Gramd1a, Smc5, Zbed6, Col18a1, Sdc1, Col4a2, Rbm5, Ca3, Rhd, Pds5a, Ankrd13a, Tcf4, Gc, Bcor, Jmjd1c, Ighm, Hbb-bs,
Kng1, St3gal6, Vegfa, Fgb, Sdcbp, Sptb, Lars2, Elf1, Erdr1x, Pnp, Rpl26, Hjurp, Gm28661, Pnisr, Ppp6r1, Itm2b, Rtf1, Ubb, Afp, Fn1, Cd27, Serinc5, Rock2, Apoe, Serpina1c,
Snap23, Erg, Cd19, Agfg1, Mecom, Mknk2, Zfp664, Cd24a, Igf2, Ctsl, Ptprcap, Grb10, Emp1, Hnf4a, Mt2, Hbb-bt, Sympk, Cdk19, mt-Co3, Itih2, Il7r, Rpl10-ps3, Serpina1b, Laptm4a, Alad,
Dcun1d1, Zc3h7b, Trf, Klhl24, Atp1b3, Plg, Kit, Plxnd1, Serpinf2, Ets1, Trbc2, Col4a1, Rag1, Rps20, Slc12a6, Chil5, Serpina1a, Gm21092, Ebf1, Phf3, Ep400, Tmcc2, Peak1, Nmt2, Mzb1,
Setd5, Prkar1a, Cd79b, Nedd9, Apc, Cox7a2l, Rpl21, Nop53, Sdc4, Pnn, Crip1, Ube2l6, Rsbn1l, Cecr2, Cd81, Ctr9, Ctla2a, Susd1, Rpl32, Serpina1d, Mt1, Tia1, Carmil2, Rpl9, Ppp2r5a,
Smarca4, Ppp1r15a, Rps15a, Serpind1, Chd3, Atp11b, Glul, Hmg20a, Sorcs2, Paics, Epb41, Smc4, Lmo2, Ago1, Fech, Bptf, Rbm39, Smim14, Gm10052, Prps2, Ube2g1, Myct1, Pik3cg, Rpl24, Satb1,
Plk2, Rgp1, Gypc, Senp6, Foxo1, Dhx9, Nedd4, Rps6, Sox4, Uba52rt, Hnrnph1, Med13l, Slc4a1, Ddx4, Kdm5b, Tmem108, Lztfl1, Ube2s, Foxp1, Kif11, Prrc2a, Paip2, Chsy1, Camk2d, Dlk1,
Cnot1, Inpp5d, Rsrp1, Gpx4, Stat4, Rhag, Mdm4, AC149090, Igf2r, Snrnp70, Lax1, N4bp2, Apom, Sell, Gm7536, Tfrc, Top2b, Rbp1, Fbxl5, Ambp, Rack1, Bnip3l

Gene list: Brpf1 Fetal liver Null GSE83483
Study: GSE83483
